# PPARG OE MOUSE GSE10192 CREEDSID GENE 2733

Organism: Mus musculus
Source: Enrichr library TF Perturbations Followed by Expression
Set type: genes differentially expressed after knockdown, knockout, mutation or overexpression of the named gene
Resource: http://www.ncbi.nlm.nih.gov/geo/

Up-regulated or higher (178):
Otor, Cav1, Id1, Mme, Rarres2, Mpeg1, Dipk1a, Cirbp, Tmsb4x, Gpm6b, Nherf1, Ggt5, Dbi, Agt, Gatb, Steap4, Mgst2, Rgs2, Tnfsf11, Pcolce2, Kcnmb2, Fxyd1, Vegfc, Cdo1, Limch1,
Foxc1, S100a13, Coxfa4, Cd24a, Angpt1, Synm, Cxcl12, Ramp2, Rab9, Arsj, Sparcl1, Il7, Cyb5a, Cavin2, Naalad2, Ehd3, Ebf1, Actn3, Nat8, Snx18, Mmp13, Dusp22, Gja1, Frzb, Slc5a3,
Rspo3, Ltbp2, Fgfrl1, Lpl, Fap, Crlf1, Ginm1, Cndp1, Hspb6, Nrn1, Dpep1, Kng1, Higd1c, Gjb2, Ptn, Emc2, Rasgrp2, Gdpd2, Gm2a, S100a4, Ndufv3, Susd2, Islr, Arhgdib, Enpep,
Calml4, Ppp1r3c, Mrps6, Vcam1, Mcts1, Orm2, Rspo2, Epas1, Slc22a2, Scp2, Sned1, Idh1, Aldh3a1, Csad, Il17d, Sorbs1, Tagln, Fstl1, Glrx, Abi3bp, Igf1, Orm1, Hsd11b1, Gpx8, Nid2,
Gas2, Matn2, Aspa, Ecm1, ADH1A, Omg, Olfml2b, Serping1, Ogn, Lrg1, Vkorc1, Cdc42ep2, Fabp4, G0s2, Clu, Sult1a1, Tmem86a, Marcksl1, Nipsnap1, Adgrf5, Gsta4, Timp4, Ephx2, Fgf7, Il15,
Amy1, Rtn4rl1, Plaat3, Il1rn, Rras, Mgst3, Eva1a, Errfi1, Mustn1, Fyb1, Tlcd2, Sfrp1, Tuba1c, Vegfd, Dio3os, Igfbp4, Hspa1b, Adipoq, Pabir2, Sulf2, Ctf1, Pappa, Hrct1, Rgcc, Hp,
Myl9, Thbs2, Pf4, C3, Plin4, Acadm, Tmem37, Tspan12, Chst7, Ebf3, Tgfbr3, Mfap5, Id4, Adam12, Gda, Spaca3, Camp, Exoc3l4, Aoc3, Ggh, Cmbl, Cebpa, Efemp2, Tnfrsf21, Plpp3,
Prss23, Gstt1, Glul

Down-regulated or lower (322):
Abcc4, Afap1l2, Ahnak2, Ahr, Aldh1l2, Ampd3, Apcdd1, Apobr, Aqp1, Aqp5, Arhgap11a, Arhgef2, Arhgef3, Arl4c, Armcx1, Asns, Astn1, Atf5, Aurkb, Avil, Axl, Bcat1, Bhlhe40, Bub1, Cacnb3,
Calcb, Carmil1, Cavin4, Ccn4, Ccna2, Ccnb2, Ccne2, Ccnk, Cd109, Cd44, Cdc6, Cdca5, Cdca8, Cdkn1a, Cdkn3, Cdsn, Cdt1, Celf5, Cenph, Cenpi, Cenpl, Cep55, Cep83, Cgref1, Chac1,
Chd1l, Ckap2, Cnppd1, Col11a1, Col4a5, Col5a1, Cpa6, Cpeb1, Cpsf2, Cth, Cyb5r1, Dancr, Dctd, Ddias, Ddx19a, Ddx39a, Depdc1a, Depdc7, Dmp1, Dock5, Dpysl3, Dsn1, Dusp6, Dysf, E2f7,
Ect2, Eda2r, Efnb2, Egr1, Egr2, Elovl4, Eno2, Enoph1, Epha3, Eprs1, Eps8, Ercc5, Ero1a, Esco2, Espl1, Fabp5, Fam110a, Fam111a, Farp2, Fat1, Fbn2, Fbxl2, Fbxo5, Fgfr1, Fmod,
Fn1, Fnip2, Foxd1, Gadd45a, Gadd45g, Gars1, Gas2l3, Gask1b, Gcnt1, Gdnf, Glce, Gpc4, Gpnmb, Gpr155, Gpt2, Grb10, Gsta2, H2bc21, H4c2, H4c3, Hey1, Hmmr, Hsdl1, Htatip2, Iars1,
Ice1, Ifi44, Ifit1, Ifit2, Ifrd1, Igip, Il33, Inf2, Insc, Irx3, Isg15, Isg20, Itga10, Itga6, Kcnj8, Kcnk2, Kcnt2, Khdrbs3, Kif11, Kif20a, Klf10, Klf4, Klhl2, Klhl30, Kntc1,
Lama1, Lama4, Lamb2, Lifr, Lig4, Lrp4, Lrpprc, Lrrc75b, Ltc4s, Lum, Magef1, Magi2, Manba, Mcm2, Mcm5, Mcm7, Mcm8, Mef2c, Megf10, Melk, Mertk, Met, Mettl14, Mettl25, Mex3b,
Mid1ip1, Mki67, Mlf1, Mnd1, Mreg, Mthfd1l, Mthfd2, Mybbp1a, Myh10, Ncapg, Ncapg2, Ncf4, Ndc80, Ndrg1, Ndrg4, Nlrc5, Nmrk1, Nob1, Myc, Nop58, Nuf2, Oip5, Olfm1, Otud1, P4htm,
Pacs2, Pals2, Pappa2, Paqr3, Pard3, Parp8, Pbk, Pbx3, Pcif1, Pck2, Pde5a, Pde8a, Pdgfa, Pdgfd, Pfas, Pgghg, Phka1, Pkp4, Pla2g12a, Pla2g4a, Plac8, Plce1, Plk4, Plxnc1, Polr1e,
Ppid, Pprc1, Prc1, Prex2, Prkg2, Prr5l, Psat1, Psph, Ptgs2, Pth1r, Lars1, PTPRVP, Pus7, Pycr1, Rab4a, Racgap1, Rad51ap1, Rassf5, Rbm19, Rcc1l, Rell1, Reps1, Rerg, Retreg1, Rfc4,
Rhbdd1, Rin1, Runx3, Sap30, Sbk1, Sema3a, Serinc5, Sertad4, SGO2, Shcbp1, Shmt2, Ska3, Skil, Slc19a2, Slc1a4, Slc39a10, Slc41a2, Slc7a1, Slc7a5, Slco3a1, Smpd3, Smpdl3b, Smtn, Snhg12, Snhg4,
Spag5, Spata13, Spdl1, Srgn, Srpx, Stbd1, Steap1, Stmn1, Sybu, Tapt1, Tars1, Tbx2, Tcf7, Tenm4, Tex30, Timp3, Tmem45a, Tnfrsf11b, Tnfrsf12a, Tnfrsf19, Tnn, Trib3, Trim37, Trip13, Trmt1,
Tst, Ttk, Ttc27, Ube2t, Uggt2, Urb2, Usp18, Utp20, Vac14, Vat1, Vldlr, Wnt4, Xpot, Rad51, Xylb, Yy2, Zbtb39, Zbtb41, Zc3h18, Zfyve26, Zmat3, Zwilch

Study: GSE10192
